# CPC015 MCF7 24H-fluphenazine-n-2-chloroethane, dihydrochloride-10.0

Organism: Homo sapiens
Source: Enrichr library LINCS L1000 Chem Pert
Set type: genes differentially expressed after treatment with a drug or compound
Resource: https://clue.io/

Up-regulated or higher (15):
- ARHGAP22 (Rho GTPase activating protein 22)
- BATF (basic leucine zipper ATF-like transcription factor)
- ADH5 (alcohol dehydrogenase 5 (class III), chi polypeptide)
- LOX (lysyl oxidase)
- NR0B2 (nuclear receptor subfamily 0 group B member 2)
- RPS6KB1 (ribosomal protein S6 kinase B1)
- APOE (apolipoprotein E)
- WASHC3 (WASH complex subunit 3)
- ADCY2 (adenylate cyclase 2)
- DTNA (dystrobrevin alpha)
- CNPPD1 (cyclin Pas1/PHO80 domain containing 1)
- NR0B1 (nuclear receptor subfamily 0 group B member 1)
- ARHGAP19 (Rho GTPase activating protein 19)
- VPS26C (VPS26 endosomal protein sorting factor C)
- ANKRD34C (ankyrin repeat domain 34C)

Down-regulated or lower (18):
ATF7IP, ABHD6, PLOD3, BEX4, CRYGC, MICALL1, GRM8, HGFAC, APOOL, BIRC3, DUSP4, AREG, TFDP1, CYP2D6, ALX1, AKAP9, NR4A3, ADH7
